Organism: Mus musculus
Source: Enrichr library SysMyo Muscle Gene Sets
Set type: genes differentially expressed in disease samples or models against controls
Resource: http://sys-myo.rhcloud.com/

Up-regulated or higher (208):
1110046J04Rik, 2200002D01Rik, Abcg2, Ace, Acot9, Actn1, Adam9, Aebp1, Ahnak2, AI413582, Akip1, Aldh1a1, Ankrd1, Anxa1, Anxa3, Anxa4, App, Arl8a, Arrb1, Asl, Aspscr1, B3gnt9, B4galnt1, Bgn, Cald1,
Calhm5, Capn2, Carmil1, Ccdc80, Ccn2, Ccn5, Cd302, Cd44, Cd9, Cfh, Cilp, Clec4a3, Clec4n, Clic1, Col1a1, Col4a1, Col4a2, Comp, Comtd1, Cpeb1, Cpt1a, Crlf1, Csf2rb, Cspg4, Ctdspl,
Ctla2a, Ctss, Ctsz, Cx3cl1, Cyb5r3, Cygb, Cyp1b1, Dcn, Dmrta2, Dpysl3, E230013L22Rik, Ecm1, Ecrg4, Lbp, Eif1a, Endod1, Eno2, Entpd1, Erbin, Etv5, F2r, Fam171a1, Fam216a, Fbln2, Fbn1,
Fgl2, Fhl1, Fkbp11, Fmnl2, Frzb, Fstl1, Fxyd5, Fxyd6, Gas6, Gask1b, Gatm, Gdf15, Gm13889, Gnai2, Gprc5b, Gpx1, Gpx3, Grip1, Hacd4, Hbegf, Hddc2, Hpgd, Dap, Ifi27l2a, Igfbp6,
Igfbp7, Ino80c, Itga5, Itga9, Itgb5, Itgbl1, Kcnt2, Kctd10, Laptm5, Lgals3, LHFP, Lipa, Lox, Lrp1, Ltbp2, Ltbp3, Lxn, Maff, Map1a, Mfap5, Mgp, Mical1, Mllt11, Mmp14, Mmp2,
Mthfd2, Mtmr11, Mxra8, Ncoa7, Nfkbiz, Nmrk2, Npdc1, Nppb, Nr2f2, Nupr1, Olfml1, P3h2, Panx1, Pcolce2, Pdlim3, Pdlim5, Phlda3, Pi16, Pip4k2a, Pla1a, Pla2g4a, Plat, Plcxd2, Pld4, Plekho1,
Plpp1, Plvap, Pmepa1, Pmm1, Postn, Ppp1r3c, Prkag2, Pkd1, Procr, Prss23, Psmd8, Ptgis, Ptgs1, Rasa3, Rbp1, Rcan1, Rdh11, Rnase4, Rnf144b, Rtn4, S100a6, Scara3, Scn1b, Selenom, Serpina3n,
Serpinb6a, Serpine1, Serpine2, Sfrp1, Sh3bgrl3, Slc35b3, Slc38a1, Sparc, Spg21, Srpx2, Sulf1, Synm, Tgfb2, Tgfb3, Tgfbi, Tgif1, Tgm2, Thbs1, Timp1, Tmbim1, Tmem176b, Tmem237, Tmem43, Tnfrsf12a, Trim47,
Tspo, Uck2, Upp1, Vat1, Vwf, Zdhhc2, Zfp36l1, Zfp423

Gene set: MGS1301 Murine heart left ventricle particulate matter exposure CD1 congestive heart failure model v WT GSE17478
Study: GSE17478
